# CPC007 A549 24H-ncgc00188536-01-10.0

Organism: Homo sapiens
Source: Enrichr library LINCS L1000 Chem Pert
Set type: genes differentially expressed after treatment with a drug or compound
Resource: https://clue.io/

Up-regulated or higher (93):
- ABCA4 (ATP binding cassette subfamily A member 4)
- ABCA5 (ATP binding cassette subfamily A member 5)
- ABCA6 (ATP binding cassette subfamily A member 6)
- ADCY2 (adenylate cyclase 2)
- AHNAK (AHNAK nucleoprotein)
- AKR1B1 (aldo-keto reductase family 1 member B)
- AMDHD2 (amidohydrolase domain containing 2)
- APBB2 (amyloid beta precursor protein binding family B member 2)
- ARHGAP19 (Rho GTPase activating protein 19)
- ARHGAP22 (Rho GTPase activating protein 22)
- ARHGAP25 (Rho GTPase activating protein 25)
- ARID1A (AT-rich interaction domain 1A)
- ASIC2 (acid sensing ion channel subunit 2)
- ASPH (aspartate beta-hydroxylase)
- ATP1A1 (ATPase Na+/K+ transporting subunit alpha 1)
- ATP6V0C (ATPase H+ transporting V0 subunit c)
- BCR (BCR activator of RhoGEF and GTPase)
- BIN2 (bridging integrator 2)
- BMP7 (bone morphogenetic protein 7)
- C10orf95 (chromosome 10 open reading frame 95)
- C5 (complement C5)
- C6orf62 (chromosome 6 open reading frame 62)
- CAPZB (capping actin protein of muscle Z-line subunit beta)
- CASP6 (caspase 6)
- CCND1 (cyclin D1)
- CCR9 (C-C motif chemokine receptor 9)
- CD7 (CD7 molecule)
- CDC40 (cell division cycle 40)
- CEBPE (CCAAT enhancer binding protein epsilon)
- CEBPZ (CCAAT enhancer binding protein zeta)
- CEP164 (centrosomal protein 164)
- CEP68 (centrosomal protein 68)
- CEP76 (centrosomal protein 76)
- CEP83 (centrosomal protein 83)
- CERS4 (ceramide synthase 4)
- CHAT (choline O-acetyltransferase)
- CLCNKB (chloride voltage-gated channel Kb)
- CLU (clusterin)
- CNTNAP1 (contactin associated protein 1)
- COL8A1 (collagen type VIII alpha 1 chain)
- COQ8A (coenzyme Q8A)
- CORIN (corin, serine peptidase)
- CPNE6 (copine 6)
- DDB2 (damage specific DNA binding protein 2)
- DHRS2 (dehydrogenase/reductase 2)
- DICER1 (dicer 1, ribonuclease III)
- DNAJC15 (DnaJ heat shock protein family (Hsp40) member C15)
- EDNRA (endothelin receptor type A)
- ENSA (endosulfine alpha)
- EPB41L1 (erythrocyte membrane protein band 4.1 like 1)
- EPN2 (epsin 2)
- FPR2 (formyl peptide receptor 2)
- GAS2 (growth arrest specific 2)
- GCAT (glycine C-acetyltransferase)
- GDI2 (GDP dissociation inhibitor 2)
- GLP2R (glucagon like peptide 2 receptor)
- GNAS (GNAS complex locus)
- GPR22 (G protein-coupled receptor 22)
- HADH (hydroxyacyl-CoA dehydrogenase)
- HADHB (hydroxyacyl-CoA dehydrogenase trifunctional multienzyme complex subunit beta)
- HDAC6 (histone deacetylase 6)
- HDC (histidine decarboxylase)
- HEMK1 (HemK methyltransferase 1, mitochondrial release factors N(5)-glutamine)
- HHEX (hematopoietically expressed homeobox)
- HLF (HLF transcription factor, PAR bZIP family member)
- HLTF (helicase like transcription factor)
- HOXA11 (homeobox A11)
- ITGB4 (integrin subunit beta 4)
- MIA2 (MIA SH3 domain ER export factor 2)
- NPAS2 (neuronal PAS domain protein 2)
- NPC1 (NPC intracellular cholesterol transporter 1)
- NR4A2 (nuclear receptor subfamily 4 group A member 2)
- NT5DC2 (5'-nucleotidase domain containing 2)
- OPLAH (5-oxoprolinase, ATP-hydrolysing)
- PHKB (phosphorylase kinase regulatory subunit beta)
- PPIL2 (peptidylprolyl isomerase like 2)
- PPP4C (protein phosphatase 4 catalytic subunit)
- PRB1 (proline rich protein BstNI subfamily 1)
- PTMA (prothymosin alpha)
- PTPN1 (protein tyrosine phosphatase non-receptor type 1)
- PTPRF (protein tyrosine phosphatase receptor type F)
- RAB3GAP1 (RAB3 GTPase activating protein catalytic subunit 1)
- RAE1 (ribonucleic acid export 1)
- RMC1 (regulator of MON1-CCZ1)
- SH3BP5 (SH3 domain binding protein 5)
- SNHG32 (small nucleolar RNA host gene 32)
- STAMBP (STAM binding protein)
- SYK (spleen associated tyrosine kinase)
- SZRD1 (SUZ RNA binding domain containing 1)
- XBP1 (X-box binding protein 1)
- XPNPEP2 (X-prolyl aminopeptidase 2)
- ZC3H7B (zinc finger CCCH-type containing 7B)
- ZNF821 (zinc finger protein 821)

Down-regulated or lower (55):
- FASTKD5 (FASTK mitochondrial RNA regulator 5)
- TBC1D1 (TBC1 domain family member 1)
- PMPCA (peptidase, mitochondrial processing subunit alpha)
- KCNK5 (potassium two pore domain channel subfamily K member 5)
- MARS1 (methionyl-tRNA synthetase 1)
- NFKBIB (NFKB inhibitor beta)
- ST3GAL6 (ST3 beta-galactoside alpha-2,3-sialyltransferase 6)
- ZNF787 (zinc finger protein 787)
- CLN3 (CLN3 lysosomal/endosomal transmembrane protein, battenin)
- CANT1 (calcium activated nucleotidase 1)
- NRTN (neurturin)
- RPAP1 (RNA polymerase II associated protein 1)
- ADCY9 (adenylate cyclase 9)
- YME1L1 (YME1 like 1 ATPase)
- HSP90B1 (heat shock protein 90 beta family member 1)
- NR2F6 (nuclear receptor subfamily 2 group F member 6)
- LAMA3 (laminin subunit alpha 3)
- ZNHIT6 (zinc finger HIT-type containing 6)
- CUL9 (cullin 9)
- RARB (retinoic acid receptor beta)
- ZNHIT2 (zinc finger HIT-type containing 2)
- TIMELESS (timeless circadian regulator)
- PIK3R3 (phosphoinositide-3-kinase regulatory subunit 3)
- TEAD3 (TEA domain transcription factor 3)
- ZNF783 (zinc finger protein 783)
- COPS8 (COP9 signalosome subunit 8)
- PMP22 (peripheral myelin protein 22)
- G6PC2 (glucose-6-phosphatase catalytic subunit 2)
- SYNRG (synergin gamma)
- ITGB3 (integrin subunit beta 3)
- HLA-DRA (major histocompatibility complex, class II, DR alpha)
- EPS8 (EGFR pathway substrate 8, signaling adaptor)
- FAM234B (family with sequence similarity 234 member B)
- NPBWR2 (neuropeptides B and W receptor 2)
- HMOX1 (heme oxygenase 1)
- EPAS1 (endothelial PAS domain protein 1)
- DNMT1 (DNA methyltransferase 1)
- SFRP1 (secreted frizzled related protein 1)
- PNLIPRP2 (pancreatic lipase related protein 2 (gene/pseudogene))
- GMFB (glia maturation factor beta)
- APMAP (adipocyte plasma membrane associated protein)
- MAPKBP1 (mitogen-activated protein kinase binding protein 1)
- ENPP1 (ectonucleotide pyrophosphatase/phosphodiesterase 1)
- CDC14B (cell division cycle 14B)
- BMP8A (bone morphogenetic protein 8a)
- ZNHIT3 (zinc finger HIT-type containing 3)
- FERMT2 (FERM domain containing kindlin 2)
- NALF2 (NALCN channel auxiliary factor 2)
- ITGB1BP1 (integrin subunit beta 1 binding protein 1)
- ALOX5AP (arachidonate 5-lipoxygenase activating protein)
- ZNF79 (zinc finger protein 79)
- KCNQ3 (potassium voltage-gated channel subfamily Q member 3)
- EFCAB11 (EF-hand calcium binding domain 11)
- ATG3 (autophagy related 3)
- SLC1A4 (solute carrier family 1 member 4)
